Organism: Homo sapiens
Source: Enrichr library LINCS L1000 Chem Pert
Set type: genes differentially expressed after treatment with a drug or compound
Resource: https://clue.io/

Up-regulated or higher (15):
- AOX1 (aldehyde oxidase 1)
- ATP6V0C (ATPase H+ transporting V0 subunit c)
- ATXN7L1 (ataxin 7 like 1)
- BCLAF1 (BCL2 associated transcription factor 1)
- BUB1 (BUB1 mitotic checkpoint serine/threonine kinase)
- CACYBP (calcyclin binding protein)
- CALM1 (calmodulin 1)
- CD8B (CD8 subunit beta)
- CDC45 (cell division cycle 45)
- COG7 (component of oligomeric golgi complex 7)
- CREBBP (CREB binding lysine acetyltransferase)
- CREBZF (CREB/ATF bZIP transcription factor)
- H4C4 (H4 clustered histone 4)
- NAXD (NAD(P)HX dehydratase)
- NOTCH1 (notch receptor 1)

Down-regulated or lower (10):
CALU, DLEC1, UBR7, JAK1, NOX4, PHKA1, TBC1D1, AASS, GNAT1, RENBP

Gene set: CPC012 VCAP 24H-BRD-K98731749-10.0
